# AT-CSC-07

Organism: Homo sapiens
Source: Enrichr library LINCS L1000 Chem Pert Consensus Sigs
Set type: genes differentially expressed after treatment with a drug or compound
Resource: https://maayanlab.cloud/sigcom-lincs/#/Download

Up-regulated or higher (244):
ACTA2, ADO, ADPRM, AEBP1, AIMP2, AKR7A3, AMIGO2, ANKRA2, AP5Z1, APBA2, APEX1, AREG, ARHGEF18, ASNS, ASPN, BACH2, BGN, BRD4, BTBD3, CALB1, CAMK2N1, CASP2, CBLL1, CCDC47, CCDC88A,
CCL19, CCN3, CCN4, CCNB1, CCNE1, CCR7, CD1E, CDH11, CDH13, CDV3, CEACAM8, CEBPB, CEBPG, CEMIP, CHAC1, CHEK1, CHMP4A, CHST2, CIAO3, CLUH, COL10A1, COL15A1, COL18A1, COL8A1, COMP,
COQ8A, CSF2RB, CTNS, CXCL12, CXCL5, DDIT3, DDIT4, DEPP1, DEPTOR, DGKZ, DKK1, DLD, DLX2, DNAJA3, DNAJC12, DNAJC6, EIF1, EIF2AK3, ENOPH1, EPCAM, EPS15L1, EPYC, EREG, ESM1, F2R,
FAP, FBN2, FBXO11, FCN1, FJX1, FKBP11, FLG, FTH1, G0S2, GADD45A, GFAP, GIPC1, GNAS, GOLGA8A, GSPT2, GTPBP8, HAUS3, HNRNPH3, HOMER3, HOXB6, HSPG2, HTR2B, IARS2, ICAM2, IGFBP1,
IGFBP4, INHBA, INHBB, IRF4, IRS2, ITGB4, ITPK1, JAG1, JUND, KAZN, KCTD3, KLHL20, KLK5, KLK6, KRT14, KRT7, LBP, LPAR2, LRIG1, LRRC15, LRRN3, LTBP2, MAN1C1, MAP3K1, MCOLN1,
MICAL2, MPO, MRPL15, MRPS16, MRPS2, MTDH, MTHFD2, MUC16, MYH10, MYRF, NAMPT, NDST1, NID2, NOS3, NPY1R, NR2F6, NTM, NUP85, NXN, OLFML2B, PAEP, PAXIP1, PDGFC, PIK3R1, PKIA,
PLPP1, PLXNA1, PLXNA2, PNPLA6, POLR1D, POMZP3, POU2AF1, PPBP, PPIF, PRKRIP1, PRMT1, PSAT1, PTHLH, PTP4A1, PTX3, QTRT1, RABGGTB, RAD23B, RBP1, RDH14, RELB, RFK, RMND5A, RNF103, RNF144A,
RRBP1, RRP15, RRS1, RXRA, SELL, SFRP4, SH3TC1, SHMT2, SIX1, SLC25A14, SLC25A6, SLC30A5, SLC39A14, SLC3A2, SLC7A1, SMYD5, SOAT1, SORL1, SPEN, SPR, SPTLC2, STAB1, SULF1, TAF15, TAF9,
TAX1BP3, TDO2, TGFBR2, TGFBRAP1, THBS1, THBS2, TIE1, TIMM9, TKTL1, TMEM204, TMEM70, TMX2, TNFSF4, TNS3, TPD52L2, TPP1, TRAF3, TRAF4, TRAM1, TRAPPC2, TREM1, TRIB3, TTF2, TUBB6, TXNDC9,
TXNIP, TYK2, UBE2E3, UPP1, VPS51, WT1, ZBED1, ZBED5, ZBTB10, ZFAND1, ZFP36L2, ZNF134, ZNF217, ZNF266, ZNF419, ZNF468, ZNF586, ZNF91, ZNF93

Down-regulated or lower (247):
ABCA8, ABCC4, ABCC5, ABLIM1, ACE2, ACLY, ACTC1, ADAMTS1, ADIRF, AHNAK2, AK4, AKR1C1, ALDOC, ALOX5AP, ALPK1, ANG, ANO10, ANXA2, ANXA6, APOA1, APOB, AQP1, AQP3, ARPC2, ATF3,
ATP6V1D, ATP8B1, AUTS2, AXL, BDH2, BEX1, BLNK, BMP2, BPHL, C4BPA, CAPG, CARMIL1, CBX1, CCL20, CCL4, CDH1, CEACAM5, CEACAM6, CES1, CFD, CFH, CGA, CHEK2, CHRDL1, CHRM3,
CLIC4, COBL, COLEC12, COPS7A, CPE, CRABP1, CRABP2, CRISP3, CRYAB, CRYBG1, CSRP2, CSTB, CTSE, CX3CR1, CXADR, CXCL14, CYP3A5, CYP4B1, DBI, DMBT1, DNAJB6, DPYSL3, DST, DUOX2, ECM1,
EMP2, EMP3, ENAH, EZR, FABP1, FABP6, FAXDC2, FERMT2, FGF13, FHL1, FLNA, FLRT3, FMO2, FOLR1, FOSB, FOXF1, FUT8, GAREM1, GATM, GBP2, GDE1, GLIPR1, GPC3, GPNMB, GPRC5A,
GSTA1, GSTA4, HMG20B, HMGCS2, HMOX1, HNRNPH1, HPGD, HS3ST1, HSDL2, HSPB8, IFI16, IFI35, IFI44L, IFIT1, IFIT3, IMPA2, IRF8, ISG15, ITGB1BP1, ITGB7, JCHAIN, KCNJ15, KDM5D, KRT2, KRT20,
LAT2, LGALS1, LMO2, LPL, LSM5, LSP1, MATN2, MICAL1, MLPH, MMP7, MSRB2, MX1, MXRA7, MYCL, MYL6B, MYLIP, NDNF, NDRG1, NEBL, NEFM, NGRN, NKG7, NMRK1, NR4A1, NREP,
NSG1, NTRK2, NTS, NUPR1, OLFM1, P2RY14, PAK1, PAPSS2, PARM1, PCOLCE2, PDZK1, PDZK1IP1, PFKL, PFKP, PIP, PIR, PLA2G2A, PLEKHA5, PLXNC1, POLR2I, PPARG, PPP1R3C, PRKD3, PRODH, PROM1,
PTN, PTPRN2, PXMP2, QPRT, RAI2, RASSF4, REEP1, REEP5, RETREG1, RGL1, RHOBTB3, RNF128, RPS17, RPS4Y1, SASH1, SCD, SCGB1A1, SCGB2A1, SCNN1A, SELENBP1, SERPINA1, SERPINB1, SERPINF1, SFTPA2, SFTPB,
SFTPC, SFTPD, SH3BGRL, SLC16A4, SLC1A1, SLC2A3, SLC39A8, SLC67A1, SLPI, SPINK1, SPINK5, SPRR3, SRD5A1, STC1, STK26, SULT1C2, SVIL, SYT1, TCN1, TENT5A, TFF1, TFF3, TFPI, TGFBI, TGFBR3,
TMEM14A, TMEM45A, TMEM47, TMSB15A, TNFAIP6, TPSAB1, TPSB2, TRAF3IP2, TRIP6, TSPAN12, TSPAN8, TUBA4A, TUBB2A, UGT2B28, UPK1A, VAT1, WIF1, WNT5A, WWTR1, YWHAE, ZBTB20, ZFP36L1
